Gene list: AB-97-BI36_0.01uM
Species: Homo sapiens
Database: Harmonizome dataset NIBR DRUG-seq U2OS MoA Box Gene Expression Profiles
Description: Dose=0.01uM, N-[4-(dimethylamino)phenyl]-N'-hydroxyoctanediamide (Novartis, 46205757)
Link: https://pubchem.ncbi.nlm.nih.gov/compound/46205757
Set type: drug perturbation
Association: gene-drug perturbation associations by differential expression of gene following drug perturbation
Measurement: gene expression by RNA-seq

Increased expression (22):
PPDPF, FBXW5, APRT, RPL31, BLVRB, PGP, MFGE8, RPS18, RPS5, PQBP1, COPZ1, FAM177A1, THAP7, RPP21, LGALS1, CLPP, TRAPPC1, REX1BD, HSPB1, PSMD12, DMAC1, ELOB

Decreased expression (8):
- EMC10 (ER membrane protein complex subunit 10)
- AGPAT1 (1-acylglycerol-3-phosphate O-acyltransferase 1)
- CHD1L (chromodomain helicase DNA binding protein 1 like)
- BOD1 (biorientation of chromosomes in cell division 1)
- TCAIM (T cell activation inhibitor, mitochondrial)
- EIF3D (eukaryotic translation initiation factor 3 subunit D)
- ARHGAP10 (Rho GTPase activating protein 10)
- ATMIN (ATM interactor)
